Gene set: ATP9B
Species: Homo sapiens
Database: Harmonizome dataset LINCS L1000 CMAP CRISPR Knockout Consensus Signatures
Description: ATPase, class II, type 9B.  (NCBI Entrez Gene Database, 374868)
Link: https://ncbi.nlm.nih.gov/gene/374868
Set type: gene perturbation
Association: gene-gene associations by differential expression of gene A following perturbation of gene B
Measurement: gene expression by L1000 assay

Increased expression (249):
DNAJA3, KRT14, TACSTD2, CHAC1, SLPI, CRISP3, GABRP, NFATC3, KRT17, S100A9, CRCT1, KRT15, SCGB2A2, SERPINB5, S100A12, ARG1, BMP2, JCHAIN, SOX9, S100A7, PDZK1IP1, KRT16, CD59, MT1X, SSBP2,
S100P, S100A8, POU2AF1, PI3, MYBL1, SLC6A14, XPO7, LYPD3, HSPA1A, VNN1, KRT1, STK10, SPRR1B, AQP3, SERPINB4, TFPI2, CSRP2, PKP1, LCP1, KRT6A, PLBD1, STC2, SERPINB3, PPIF, MT1HL1,
SCEL, MMP7, XIC, KRT5, INHBE, DSG1, ADO, KRT6B, NEAT1, KLK11, BIRC3, CALML5, IKBKE, BBOX1, GPM6B, MT1H, FKBP11, SPRR1A, CYP1B1, IL1RN, PLEKHA5, CRP, SCGB1D2, TRIM29, HERPUD1,
MICB, DSG3, CD19, MT1E, FCN1, CXCL5, G0S2, RASGRP1, PLK1, KLK10, CALML3, ATF3, RNF167, AKR1B10, GPR171, CLIC3, LCN2, PTPRZ1, PAWR, LTF, HSPA4L, NKG7, MT2A, CRYAB, DEFB1,
PIK3CD, SLC2A1, RPL10, MAGEA1, POLR3G, SFN, CEACAM6, WARS1, HAL, IVL, ANXA3, SERPINB2, SPRR2B, DIO1, HOPX, GATM, PPL, MAP4K4, GZMA, TMEM45A, PACSIN2, NIBAN1, TP63, FOXC1, APOBEC3A,
RRAD, PTHLH, CD79A, VNN2, TCN1, CA2, VPREB1, FGFR1, CXCL2, AMMECR1, RHCG, PEG10, LY6D, ZNF750, COBL, MAP1LC3B, DDI2, ATP6V0D1, TM4SF4, S100A14, FGFR3, NAV2, SEC24C, CST6, FLRT3,
GJA1, GZMB, IGLL1, EN1, MT1F, ELOVL4, CYP4F3, CD40, CLCA2, CWH43, SYNGR3, PAH, CXCL6, IFI27, ARPC5L, ECM1, LCK, TUBA4A, CHST15, ALOX5, RUNX3, JUP, FABP4, PSAT1, BTG1,
MT1G, KLRK1, DAXX, MAGEA3, SPINK5, TUFT1, DMTF1, IL32, TGM1, MXI1, DEFB4A, PXDN, KRT13, SERPINA6, KLK5, UPF3B, POU4F1, TSPAN8, ITK, CAPRIN2, RFTN1, CD72, EPHA2, CXCL13, FXYD3,
SLC38A4, MCL1, GZMH, CEACAM8, CLEC2D, ZNF185, RCL1, SPIB, CEBPB, GBA1LP, DSC2, BASP1, SGK1, ZMIZ1, CSF2RB, KLK13, GBP2, CAV2, KRT23, MZB1, KCNK12, IRS2, BANK1, NRBF2, SIRT7,
ZFAND5, MAGEA4, UBE2I, PKD1P1, CDSN, ASNS, RGS20, HSP90AA1, MS4A1, OFD1, DCHS1, JMJD6, BCAP31, MAFB, GAL, AKAP9, DNAJC2, GLDC, IL17RB, FCGR3B, TMPRSS11E, SERPINB9, CPS1, SH3GL2

Decreased expression (249):
SPRED2 LSM5 CTSZ RGS10 PLN TIMP3 PTGIS SERPINF1 ENPP2 SEMA3C PLA2G2A EMX2 MGP DLK1 SPARC SCD ENC1 DEPTOR RNASE6 ANPEP MXRA5 PRKAR2B IGFBP2 SEC23A PEG3
SNRPG THBS2 MFAP5 LAMP5 MCF2L CD93 CEMIP KRT18 MS4A6A CRIP1 NNMT MYH11 DPYSL3 CEBPA SLC26A2 GSTO1 CPVL MS4A4A SULF1 IGFBP5 NELL1 PDLIM3 ASPN MMP1 CHN2
CEL ITGAE THBS4 PHYH ACOX2 SPARCL1 TRIB2 CTNNB1 TMEM14B EVI2A PCP4 SPON1 EIF4G1 ZBTB18 LOXL1 ASRGL1 SELENOW TXNDC9 ITGA5 CASP2 CD200 PMP22 MEIS1 PHACTR2 BIK
MMP3 TMEM204 CD99 TPM2 CNIH1 SLC5A6 MOXD1 APOC1 AREG MAP7 FKBP5 ACSL5 PDP1 AGR2 PFDN4 FBN2 FASN IL1R1 DACH1 FCER1G SVIL RNASE1 KIF1A HOXB2 SUCLG2
NDFIP1 GUCY2C COL3A1 LY86 FOSB TCTA CES1 BNIP3 TMEM131 ZDHHC6 PDGFC STEAP1 HEBP2 GPR183 COL10A1 TPSAB1 FAR2 CHST1 ADGRF5 AEBP1 RNF144A INSR CTSB NIPSNAP2 FXYD6
COL6A2 PCOLCE MZT2A MDFIC ACTA2 TMEM14A ACYP2 WFDC2 PDE9A KRT20 CILP TMEM126B PRDX3 GPA33 MYB RGS4 RAMP1 CERS6 POLR1D HIP1 RBM3 ZNF652 GAS1 COL6A3 CCNB1
SPRY4 FAM162A PER2 CD300A COMP TNFAIP3 RAPSN HADHA CYP2B6 ICA1 PCLAF RGCC PPA2 VWA1 COL15A1 SHTN1 LMNB1 SDHD B3GNT2 DHRS3 CD33 RNF43 FKBP9 SYT1 FILIP1L
FLT1 JAM3 GNA14 HSPB1 TPRKB NAAA PAFAH1B1 ZNF467 OLA1 ATF1 YWHAB GNG10 SNRPE LSM2 APH1A MRPL23 GLB1L2 S100A4 TMEM158 DES MYLK KDELR3 FCGR2A CPT1A TFDP1
THYN1 LXN TFF1 SIRT3 FBLN1 ST18 LZTFL1 METTL5 NFASC ATP2B1 PPP1CB LRP1 ASPH HOXA10 NFU1 ESD NME4 DPYD TBC1D16 RSL24D1 ITGB2 ACAT1 ITM2A CLIC5 POGLUT1
TLE5 NR2F1 AMD1 FAM171A1 NSL1 SNAI2 EIF5A SELENOF AOC1 SIDT1 UCP2 JUN HEG1 RUBCNL DOCK1 SLIT1 SFRP4 RAB32 RYK NCAM1 SLC4A3 AHCY COX7B CYBRD1
